Gene set: Supplemental, PMC6785927 (Tablesupplemental)
Species: Homo sapiens
Database: Enrichr library Table Mining of CRISPR Studies
Study: PMC6785927
Set type: hits from tables of published CRISPR screens

Genes (1444):
BLVRA, PDE1C, PDE4C, HAGH, ELOVL4, FUT9, FOLR3, PDE6C, AMACR, UROS, PISD, ATP1B3, DHFR, NDUFS8, SLC35A3, CHST1, B4GALT7, PMM2, SLC16A8, INMT, GUCY2D, ASRGL1, SORD, PIGV, B3GALT5,
G6PC1, SLC43A1, HS3ST6, MTHFR, SULT1A1, CHST3, ALOX5, NPR1, GCSH, SLC26A2, TALDO1, SLC35D2, CHST5, ARSB, ALDH9A1, ITPKA, CHDH, PNLIPRP1, PLPP3, SPCS3, ADH7, MT-ND1, SCP2, SLC16A10, ATP6V0C,
SULT1A3, SULT1A2, GPX2, AMY2A, NDUFA10, ESD, PNP, IMPDH2, ETFA, CHST2, ALDOB, DPYSL2, SLCO1B3, SUCLA2, PHOSPHO1, MCCC2, AKR1D1, NDUFB10, HS6ST3, HMGCLL1, ALPI, KMT2C, ODC1, CSGALNACT2, B3GALT4,
B4GALT1, ADA, MAN1A1, SAT1, PIP5K1A, RDH14, LTC4S, SLC35C1, ATP6V1E1, SLC2A2, ALDOC, GCAT, PIGX, CHST4, ADCY4, PKLR, PCCB, HNMT, TCIRG1, ALG8, NDUFA12, INPP5B, CDO1, SHMT2, NDUFB8,
CA14, PHGDH, GYS1, PIGM, SLC14A1, HMGCL, ISYNA1, ATP6V0E1, PGD, UGDH, LGSN, CYP3A7, PPOX, ATP1A1, SLC14A2, MT-ND2, SLC29A1, TKTL1, ATP5F1B, TREH, COX6A2, FUT1, ACP2, GALNT8, HIBCH,
ATP6V1G2, LIPF, GYS2, COQ6, PRDX1, GUCY1A2, ACO1, IDH2, AKR1B1, B3GAT2, PLCB3, UROD, NDST1, ACAT2, SLC12A4, ST6GALNAC5, ALAS1, ABCC1, TMEM54, ALG12, ALDH1A3, CYP27A1, ALOX12B, SLC22A4, COQ3,
GUCY1B1, PSPH, SLC5A12, AK4, MT-ND5, OXCT2, SULT2B1, ACLY, NPR2, UCK2, STS, CYP2A13, MAOA, NDUFA11, PFKFB1, LTA4H, CYP8B1, GALNT5, SLC28A1, PYGL, PIGO, B4GALT2, CERK, PDHB, MMAA,
PLCH1, FASN, PNLIPRP2, GUSB, PIK3R2, CYP4F8, NDST3, AMY2B, CYP2C9, MVK, AGPAT4, PLA2G2A, CYP1A2, ACOT12, PDE8A, DCXR, PAFAH1B2, MGST3, SLCO1A2, SLC4A9, ACSS1, CHPF, ME1, MAN2B1, PDE4A,
CA4, ATP1A2, GAPDH, HSD17B1, DMGDH, CTPS1, CYP2D6, SLC9A1, MSMO1, PANK2, B3GNT7, ALPG, ACACB, HAS2, AACS, NDST2, IMPA2, SLC8A3, HMOX2, CRAT, ALDH1L1, MPI, AMY1C, B4GAT1, PYGB,
PDHA2, ETNK1, TYRP1, SLC6A13, SUCLG1, DCT, ALG6, SETD7, DDO, AK3, DGKD, ST3GAL5, MCAT, B3GAT3, SLC4A4, LCAT, ACYP2, PNLIP, ADH4, GOT2, PDE6A, ATP6V1D, PLCB1, NDUFS3, HSD17B3,
SLC9A3, SLC7A8, ATP5PD, SLC26A11, SMPD3, MLYCD, PIK3C2A, COMT, PLOD3, BAAT, OXCT1, GALNT10, BDH1, PIP4K2C, HS6ST1, SLC2A7, LALBA, COX6B2, GPX1, ST8SIA1, NADSYN1, GALNT15, CA2, SLC5A2, INPP4B,
AHCYL1, NDUFB9, MGLL, SLC46A1, HDC, ALOX12, B4GALNT1, SLC2A1, GLA, CDIPT, HAS1, HLCS, BHMT, INPP5A, DBT, DGKB, CYP19A1, NT5C3A, B3GNT8, PIK3CD, GLUL, RDH8, DGKI, AK5, RHAG,
SLC10A1, GALNT4, PDE4B, SLC22A3, PYCR2, PIP4K2A, SPCS1, PTGIS, XYLT2, GMPPA, RPE, G6PC2, ACOX1, GAD1, CA3, UGT2B4, IMPDH1, GNS, IP6K2, PCYT2, GAA, GALK1, DGKA, BCAT2, CYP11B1,
CES2, LSS, PIGK, ALG2, AGPAT2, SLC7A11, SLC27A4, PIGS, PTEN, CYP51A1, AMPD1, SLC6A9, SLC25A19, GLDC, PLA2G12A, NDUFC1, NAGS, PNPLA4, SLC10A2, HK3, GPX3, SLC27A5, AMY1B, PKM, MAN2C1,
GFPT2, SLC3A2, FAH, UQCRFS1, DPYD, NT5E, DPAGT1, SLC32A1, SHMT1, SUOX, PPA2, SLC2A4, GGT5, GCH1, IDS, GUCY2F, SLC36A1, PIGA, OLAH, CTSA, CD38, CYP2E1, SLC8A2, HAO2, CKMT1B,
SLC43A2, SLC12A1, ALDH7A1, ACO2, ATP2B4, IDH3G, CMAS, UCP2, PAPSS2, COQ2, ACSL4, ATP4A, ACYP1, IVD, SDHB, SLCO4A1, FUCA1, SLC2A5, ALOX15, HS6ST2, TPK1, PDE7A, CYP39A1, SLC7A6, CPT1A,
GUCY1B2, ATP6V1G1, DUOX2, AGMAT, PGAM2, UGT1A10, UQCRC1, HGD, SLC29A2, SLCO2A1, QDPR, PCYT1B, AKR1A1, COXFA4, PDE3A, CHST12, PLA2G7, CYP21A2, PIGH, MTHFD1L, IP6K3, COX7A2L, HCST, ADCY9, FPGT,
SLC19A2, SLC5A10, ALG3, MAT2B, DPM1, ATP6V0A2, PCK1, DNMT1, MGST2, HSD3B2, SLC3A1, PIGL, PLCH2, PAFAH1B3, DHCR7, PIGT, ADCY5, AANAT, NDUFS5, COX6A1, GBGT1, MAN1A2, AMPD3, PDE11A, DDOST,
SLC24A2, SULT1E1, ST3GAL3, ADCY6, BPNT1, MT-CO2, ARSA, SLC25A5, NDST4, SLC7A5, UGT1A8, ATP6V1F, SLC7A1, SLC25A6, GCK, SLC6A14, HYAL6P, ACSL3, NEU2, AZIN2, CA12, DEGS1, ACAD10, ACAD9, HKDC1,
COASY, TYR, SLC17A5, NDUFB6, GOT1, NDUFS4, SCD, INPP5D, ACAD11, SLC13A1, GLRX2, UQCR11, CYP17A1, DUOX1, PLOD1, SLC22A2, CA5B, RDH13, ALDOA, SDHC, PLCXD2, ME2, RPIA, MOXD1, LDHB,
NDUFS1, ECHS1, AGXT, GGT1, HMBS, PDHX, SLC16A1, ATP6V0D1, SULT2A1, TMLHE, SLC23A1, SLC1A7, PFKFB4, HEXB, PCCA, SOD1, GGPS1, PIK3C3, SOD3, AMPD2, DGKE, ENTPD6, SETDB2, ACOX3, ATP5MF,
CSGALNACT1, PLA2G2E, UROC1, SLC2A6, SLC12A2, SPR, ALDH1A1, RPN1, SLC25A16, EHMT1, MGAT4A, NDUFV1, GAL3ST1, SGPP1, EXTL1, PTDSS1, SLC2A8, ENPP3, FUT8, IDH1, IDI2, CHST6, UQCR10, SLC38A3, ASAH1,
SCLY, DBH, ENTPD3, ABO, TKT, SLC4A5, RRM2, GNMT, PAFAH1B1, CKM, CYP24A1, ATP2B1, MOGAT1, EHHADH, LDHD, KMT5A, GMDS, GLRX, ACOX2, SGSH, ABCB4, PHYH, PLOD2, NDUFS2, COQ7,
UQCRH, NDUFB3, OTC, SLC38A1, LGALS13, COX8A, ALDH1A2, ABCC5, AOC3, KMO, XYLB, AK7, GRHPR, ETFB, AASS, UPP2, ADCY7, INPP5E, UAP1L1, CRLS1, PLA2G6, CYB5D1, SLC4A1, ATP10A, PDE4D,
ADCY8, CPT2, LPL, MTAP, PYGM, EBP, B3GNT5, PDE5A, AGXT2, RENBP, ASPA, SLC2A9, ATP1B2, GNPAT, SLC25A11, ATP1B1, ABCC4, PFKP, PTGDS, GPI, IDH3B, PLCD1, PIPOX, PIKFYVE, COX7B2,
CHSY1, SLC8A1, ALAD, EXTL2, STARD3, ST6GALNAC6, SLC6A4, NDUFA8, COMTD1, ANPEP, TXNRD2, HSD17B8, CYP1A1, ABAT, SLC1A6, PLD2, BCO1, CYP2C18, DLAT, HK1, GGT3P, SPCS2, ALDH3A2, VNN1, NDUFV2,
NME6, ALDH1B1, DGKG, TPO, FADS1, FUCA2, PFAS, ACY3, COX7C, OPLAH, NDUFC2, KYNU, SLC2A13, PYCR1, DGKZ, INPPL1, ASNS, ADCY10, ACACA, GAPDHS, CSAD, SLC17A8, HADHA, AADAT, FBP1,
PI4K2A, EXT2, SLC35A1, PANK1, SLC26A1, FLAD1, SLC1A3, RHBG, NDUFA7, PTGS2, ABCA1, SLC37A4, GPX4, GART, GGH, SYNJ2, FDPS, MIOX, ALDH2, MMUT, THNSL1, SLC27A2, DGKH, GCNT3, ETNPPL,
RWDD2A, ADCY1, SLC35D1, MANSC1, ACAD8, DTYMK, ST3GAL2, GMPS, UCP1, GMPR2, NUDT5, NDUFB5, PGM2, DPM3, PLPBP, DHCR24, HSD17B7, UGCG, SLC6A2, SC5D, TPI1, UGT2B17, SLC35A2, PLA2G5, SRD5A1,
NT5M, GPX6, FADS2, CDS2, CYP3A5, DCTD, ENGASE, PLCG2, SLC16A2, PGAP1, EXT1, HMOX1, DGAT1, ENTPD2, SLC6A5, SLC26A4, SETDB1, DOT1L, BPGM, GALNT12, SLC9A4, PDE6D, DOLPP1, ACP1, GUCY1A1,
GALNT13, ASMT, NADK, COX8C, PIP4K2B, PTGES, PGK1, BTD, GFUS, PLD1, ATP5PF, NNT, HMGCR, SLC13A3, LRAT, SDS, COX4I1, HMGCS2, CNDP1, AGPAT1, SLC4A2, AKR1C1, LIPG, CYP4F12, DUT,
SLCO3A1, COX7A1, PRPS2, NDUFB7, ATP5MG, DNMT3A, HPRT1, SLC6A8, NDUFA5, ITPA, COX5A, SUV39H1, C1GALT1, HSD3B7, SLC24A3, PLCG1, SLC28A3, ATP6V0D2, MOGAT2, B3GNT3, LCT, CYP7B1, SLC9A5, GAMT, ATP5ME,
SLC4A3, LDHA, PLCD3, SLC1A1, ATP6V1C1, SLC7A7, ACY1, MTHFD1, FOLR1, SLC25A27, ASS1, HS3ST5, ST3GAL1, IDH3A, ALDH18A1, COX4I2, SLCO2B1, ALG5, SLC5A9, CKMT2, SLC38A4, AQP9, AKR1C4, UMPS, MGAT1,
GSTZ1, TRDMT1, FBP2, CANT1, MT-ND4, ATP8A1, MAOB, PIK3R1, DNMT3B, PGM1, GCNT2, ENPP1, PDE10A, NME3, CHST13, SYNJ1, ALAS2, INPP5J, NDUFA1, GNPNAT1, MPST, PDXK, FDFT1, SLC29A3, PIGU,
SLC7A9, ETNK2, UPP1, SLC25A22, SLC25A10, ALPP, AGPS, CHST14, PTGR3, PIGF, HSD17B4, ACSM1, FUT3, GSR, SLC9A8, ETFDH, CDS1, PI4KA, CYP2F1, SLC5A6, ALDH3B1, GDA, SLC25A12, SRD5A2, PCBD1,
BBOX1, KHK, NDUFAB1, HK2, MAN1B1, MGAT5, TKTL2, SLC24A1, DPYSL3, AOC2, ECH1, SLC28A2, G6PD, CHPT1, CYP4F2, SLC25A21, NSF, SLC17A6, B4GALT3, SLC7A10, IREB2, SLC25A3, PLCB4, SLC25A15, PIK3CB,
PIGB, SLC17A7, ADHFE1, SEC11A, PDE8B, HPGDS, CH25H, SGMS1, CHSY3, PRPS1, P4HA1, SARDH, IDO1, MTHFD2, PRDX2, CHIT1, ECI1, EHMT2, SLC18A3, PCK2, DLD, SLC6A7, SLC17A1, ADH1B, ADH1A,
CYBRD1, DPM2, GPAA1, SLCO1C1, MT-CO3, PTGS1, NMNAT3, ATP5F1C, ATIC, GALNT14, CYP3A43, NME4, ATP6V1B1, PIK3CA, TYMS, ARG2, GLCE, ATP2B3, SLC25A4, CA5A, PLPP1, CHST11, TK2, NDUFA13, FTCD,
PANK4, PDE6H, XYLT1, UAP1, ADSS1, SLC38A2, SLC25A2, PEMT, SGPL1, CPS1, AHCYL2, SLC33A1, BCKDHB, PDE1A, PLA2G1B, FCSK, NME1, HSD11B1, PIGN, ADSS2, GLO1, ATP6V1E2, SLC34A2, UGP2, B3GNT6,
CEPT1, PMM1, TK1, ATP6V1H, ALDH3B2, QPRT, SLC16A3, PGAM1, PYCR3, A4GNT, IDUA, SLC25A13, LDHAL6A, B3GALNT1, PLPP2, MTR, SLC24A4, RRM1, DGUOK, AGPAT3, NSDHL, ITPKC, PIK3CG, RFK, GNE,
GALNT3, PDXP, HAS3, PNMT, MPO, PAICS, SLC25A14, NMNAT2, ATP6V1C2, MTMR3, SLC7A3, UQCRC2, ACOT2, ACSL1, SLC1A2, G6PC3, ATP5MC3, GPD1, CHST7, GMPPB, PLCZ1, HMGCS1, KDSR, PIP5K1B, PIGP,
ALG1, ATP1A3, HSD17B2, GK3, GLS2, PPAT, P4HB, ST6GAL1, MCEE, NMNAT1, UQCRQ, AICDA, CYP3A4, GCNT1, SLC26A3, CYP1B1, PLCB2, HS3ST4, ATP5MC1, ATP1A4, PGLS, ATP5PB, NAGLU, SLC6A6, SLC34A3,
IPMK, SLC26A7, MGAT2, INPP1, PIP5K1C, UCK1, PRDX3, ACADS, VNN2, INPP4A, PDE6B, NDUFS7, SDHD, SLC9A2, CYP2A6, PTGES2, CHPF2, PFKFB3, HAO1, MDH1, TUSC3, ATP5F1D, PANK3, CYC1, MGAT3,
B3GAT1, CKB, SLC18A1, P4HA2, PGGHG, CDA, SLC5A7, ENTPD5, TPH2, GYG2, TM7SF2, CA13, PIK3R5, CYP2C8, SLC23A2, SPTLC2, GATM, SRM, CA9, GSTM1, MT-ND6, MVD, KYAT1, ABCC3, GPT,
PRPS1L1, SLC20A2, SLC27A1, SLC27A3, ME3, CMPK1, ACAA1, SLC6A12, SLC12A5, GCLM, SDR16C5, COX6B1, ATP1B4, ATP6V1G3, PIGW, ST6GALNAC1, PDHA1, PTS, SLC26A6, SLC4A8, PRODH, HS3ST3A1, PGS1, SLC5A5, MT-CYB,
SLC26A8, RDH12, SLC2A12, GALNT7, DGAT2, PDE2A, PLA2G2D, SLC6A11, PLA2G4A, PPCDC, SLC26A9, SPHK2, ENPP2, ATP5F1A, PCYT1A, VNN3P, SLC20A1, ARG1, TGDS, COX5B, CYP4A11, ATP2B2, HADHB, PDE3B, AK1,
LDHAL6B, SLC35B4, AOX1, SLC22A1, ATP6V0B, SLC13A5, SOAT1, CYP2C19, NDUFA2, PDE1B, DHODH, DPYS, GSS, HSD3B1, IP6K1, HIBADH, OGDH, B4GALT5, SAT2, SEC11C, NDUFA3, SLC2A10, SLC35B2, DAD1, AQP8,
PFKFB2, GPD2, AMDHD2, BHMT2, ACMSD, DCK, ITPKB, ALDH5A1, ACSL5, MT-ND3, TPH1, CYP46A1, NDUFB2, ALOX15B, HS3ST3B1, PLA2G3, SUV39H2, GBA3, SLC25A20, MOGS, SLC2A14, GALNT11, CTH, CLYBL, HS3ST2,
EPX, HADH, NDUFB4, ACOT8, SQLE, ST6GALNAC2, SLC13A2, AKR7A2, SDHA, PIK3R3, SLC9A7, CPT1C, SLC4A7, RPN2, SLC12A3, AHCY, AK2, NME2, COX7B, NDUFS6, TPI1P2, ACAT1, GMPR, CA7, PSAT1,
SLC4A10, LDHC, SLC6A1, SOD2, SLC5A11, GALK2, CYP11A1, AADAC, ST3GAL6, SLCO1B1, PDE6G, GK2, ATP6V1A, GPT2, UXS1, NT5C, SLC25A1, SLC2A11, DGKQ, GANC, SUCLG2, PIGZ, H6PD, GLUD2, NEU1,
SPTLC1, SLC19A3, PIGQ, PLCE1, SLC1A5, GAD2, HS2ST1, RDH10, SLC22A5, PFKL, PIK3C2G, CERT1, SLC25A18, ATP6V0A4, ASL, TXNRD1, PTDSS2, TDO2, ALG10, GLB1, MAN2A2, ATP4B, UGT2B28, NNMT, GUCY2C,
EXTL3, ECHDC2, PI4KB, RDH5, GFPT1, SLC16A7, CA1, HSD11B2, NT5C2, B3GNT2, ACSS2, UQCRB, PPCS, MAN1C1, UGT2B7, ALDH3A1, SLC17A3, CPT1B, MDH1B, ATP5MC2, IMPA1, ADCY2, PAPSS1, ACADSB, MTHFS,
ALDH6A1, DLST, ATP6V1B2, UCP3, HSD17B10, MGAM, SLC17A4, THTPA, TBXAS1, CYP7A1, SLC5A1, SLC18A2, ADCY3, PLA2G10, DDC, ADK, MAT1A, COX7A2, SLC7A2, PIGG, CYP11B2, HS3ST1, CPOX, NT5C1B, ST6GALNAC3,
GALNT6, PAFAH2, PGK2, SLC1A4, PLCD4, CHKB, SLC15A2, NDUFV3, AMY1A, SLC5A8, MT-CO1, GALNT9, UEVLD, PNPO, B3GALT6, MT-ND4L, GPAM, SMS, AGPAT5, GPAT4, AOC1, PIK3C2B, HAGHL, GCNT4, PSPHP1,
SLC12A7, ALPL, SLC5A3, SLC12A6, A4GALT, PPA1, NAGK, ADH1C, GCLC, NMRK1, NDUFA9, GNPDA1, HPD, ADSL, GBE1, PGM3, GALNT2, NDUFB1, TXNRD3, SLC6A3, CYP4F3, PFKM, CBS, NDUFA6, SLC2A3,
HAAO, MANBA, SLC38A5, RDH16, CLC, PLA2G2F, PRODH2, PMVK, MAN2A1, COX6C, BCKDHA, LIPC, ABCB11, SLC17A2, ATP5F1E, SLC25A26, GNPDA2, ALDH4A1, MAT2A, PIGC, BLVRB, SLC19A1, CBR1, MCCC1, MGAT4B,
IDI1, BCAT1, GLS, NUDT9, RBKS, PLCL1, OCRL, GALC, GALNS, AMD1, HAL, GCDH, NUDT2, MDH2, CTPS2, GBA1, NEU4, PDE9A, ST3GAL4, ADH5, ATP6V0A1, XDH, B3GNT4, NME7, RDH11,
GYG1, ADH6, FPGS, CYP27B1, FECH, ACADM, PDE7B, SLC34A1, ENTPD1, GALNT1, AGL, CROT, CHKA, GLUD1, ST8SIA5, SLC13A4, UPB1, GUK1, ENTPD4
